Pulmonary polymorphism details copd chronic, PMC5989378 (Table1)
Homo sapiens, Enrichr library Table Mining of CRISPR Studies

Study: PMC5989378
Set type: hits from tables of published CRISPR screens

Genes (19):
- SCN7A (sodium voltage-gated channel alpha subunit 7)
- BHLHE41 (basic helix-loop-helix family member e41)
- CD200 (CD200 molecule)
- VEPH1 (ventricular zone expressed PH domain containing 1)
- LMO7 (LIM domain 7)
- GATM (glycine amidinotransferase)
- POP4 (POP4 ribonuclease P/MRP subunit)
- HJURP (Holliday junction recognition protein)
- LEPR (leptin receptor)
- MCRS1 (microspherule protein 1)
- PTCH1 (patched 1)
- LRP1 (LDL receptor related protein 1)
- TTC5 (tetratricopeptide repeat domain 5)
- GBP1 (guanylate binding protein 1)
- ADAM19 (ADAM metallopeptidase domain 19)
- CYBB (cytochrome b-245 beta chain)
- TLR8 (toll like receptor 8)
- SLFN12L (schlafen family member 12 like)
- ABCA10 (ATP binding cassette subfamily A member 10)
